Set: CPC009 HCC515 6H-BRD-K94390040-10.0
Species: Homo sapiens
Database: Enrichr library LINCS L1000 Chem Pert
Set type: genes differentially expressed after treatment with a drug or compound
Resource: https://clue.io/

Up-regulated or higher (63):
AAK1, AK2, ANKRD12, APOE, ARHGAP28, ARL6IP4, ATP6V0E1, B9D2, BATF, BNC2, BNIP3, BTBD2, C2orf68, C6orf62, CA12, CACYBP, CBFA2T2, CD81, CFAP45, CHRDL1, CIZ1, CLCN7, CLPX, CLTA, CREBL2,
DLGAP1, DLGAP2, DLGAP4, DNAH6, DNTTIP2, DOCK6, DSG2, ELOC, EP300, EP400, EPRS1, EPS8, FBXL12, FRZB, GABBR2, GJB3, GNB5, GOLGA1, GPR12, HES1, HGF, HMBS, IGHM, KANSL1L, LOXL1,
LSM14A, MARS1, NAXD, NOTCH1, NPBWR2, NR2F6, PMP22, POLD4, PTK2B, PTPRF, SPAG7, TRIM13, ZNF821

Down-regulated or lower (33):
KIAA0319L, PARD3, TRPM3, ENDOU, CLCNKB, PPP1R14B, SH3BP5, ADAMTS7, CD163, FGF14, AURKA, FAM149B1, IGFBP1, FKBP4, CRTAP, YRDC, ATF7IP, NPAS2, NFKBIE, EED, CACNA1I, TCF12, SLC38A7, SOX11, GATA3,
ARG2, ITSN1, ATP5MJ, DICER1, KHK, CSGALNACT2, CALU, GDI2
